# BD-90-DK64_0.1uM

Organism: Homo sapiens
Source: Harmonizome dataset NIBR DRUG-seq U2OS MoA Box Gene Expression Profiles
Set type: drug perturbation
Association: gene-drug perturbation associations by differential expression of gene following drug perturbation
Measurement: gene expression by RNA-seq

Dose=0.1uM, A-366, EHMT1/2 inhibitor targeting EHMT2, EHMT1 (Novartis, 76285486)

Increased expression (11):
- RPL23 (ribosomal protein L23)
- APRT (adenine phosphoribosyltransferase)
- VCX (variable charge X-linked)
- CRYAB (crystallin alpha B)
- CD9 (CD9 molecule)
- UBXN1 (UBX domain protein 1)
- TCEAL7 (transcription elongation factor A like 7)
- TNNI3 (troponin I3, cardiac type)
- SSR4 (signal sequence receptor subunit 4)
- APOBEC3B (apolipoprotein B mRNA editing enzyme catalytic subunit 3B)
- NT5C (5', 3'-nucleotidase, cytosolic)

Decreased expression (8):
ZNF384 LRP3 SMUG1 TGFB1 GTPBP6 WIPF2 EIF1AD SRSF4

Link: https://pubchem.ncbi.nlm.nih.gov/compound/76285486
